Organism: Homo sapiens
Source: Enrichr library LINCS L1000 Chem Pert
Set type: genes differentially expressed after treatment with a drug or compound
Resource: https://clue.io/

Up-regulated or higher (110):
- IGF2R (insulin like growth factor 2 receptor)
- SLC38A1 (solute carrier family 38 member 1)
- VPS51 (VPS51 subunit of GARP complex)
- MGAT4B (alpha-1,3-mannosyl-glycoprotein 4-beta-N-acetylglucosaminyltransferase B)
- VDAC1 (voltage dependent anion channel 1)
- SLC25A6 (solute carrier family 25 member 6)
- PTGIS (prostaglandin I2 synthase)
- VAT1 (vesicle amine transport 1)
- PPFIBP2 (PPFIB scaffold protein 2)
- CCDC85B (coiled-coil domain containing 85B)
- LXN (latexin)
- EIF2S3 (eukaryotic translation initiation factor 2 subunit gamma)
- CAPN3 (calpain 3)
- LETMD1 (LETM1 domain containing 1)
- RIOK3 (RIO kinase 3)
- NPM1 (nucleophosmin 1)
- EPAS1 (endothelial PAS domain protein 1)
- EIF3M (eukaryotic translation initiation factor 3 subunit M)
- CSNK2A2 (casein kinase 2 alpha 2)
- EFEMP2 (EGF-like fibulin extracellular matrix protein 2)
- HEBP1 (heme binding protein 1)
- HLA-E (major histocompatibility complex, class I, E)
- VAV3 (vav guanine nucleotide exchange factor 3)
- SLCO4A1 (solute carrier organic anion transporter family member 4A1)
- EIF3H (eukaryotic translation initiation factor 3 subunit H)
- IGBP1 (immunoglobulin binding protein 1)
- ZNF277 (zinc finger protein 277)
- OSBPL1A (oxysterol binding protein like 1A)
- AGR2 (anterior gradient 2, protein disulphide isomerase family member)
- TP53 (tumor protein p53)
- SLC6A15 (solute carrier family 6 member 15)
- NID2 (nidogen 2)
- ESD (esterase D)
- ASAH1 (N-acylsphingosine amidohydrolase 1)
- HERC6 (HECT and RLD domain containing E3 ubiquitin protein ligase family member 6)
- RHOV (ras homolog family member V)
- CCL5 (C-C motif chemokine ligand 5)
- PDE4DIP (phosphodiesterase 4D interacting protein)
- HLA-DPA1 (major histocompatibility complex, class II, DP alpha 1)
- WDR45 (WD repeat domain 45)
- ORAI3 (ORAI calcium release-activated calcium modulator 3)
- CHI3L1 (chitinase 3 like 1)
- ATP9A (ATPase phospholipid transporting 9A)
- PTPRO (protein tyrosine phosphatase receptor type O)
- HMGA2 (high mobility group AT-hook 2)
- ITPR3 (inositol 1,4,5-trisphosphate receptor type 3)
- LGALS4 (galectin 4)
- ANXA4 (annexin A4)
- PSMB8 (proteasome 20S subunit beta 8)
- CRTAP (cartilage associated protein)
- NT5E (5'-nucleotidase ecto)
- CES2 (carboxylesterase 2)
- SPRY1 (sprouty RTK signaling antagonist 1)
- MYC (MYC proto-oncogene, bHLH transcription factor)
- VNN1 (vanin 1)
- SQSTM1 (sequestosome 1)
- NPDC1 (neural proliferation, differentiation and control 1)
- TOMM20 (translocase of outer mitochondrial membrane 20)
- TPP1 (tripeptidyl peptidase 1)
- ITGBL1 (integrin subunit beta like 1)
- BTF3 (basic transcription factor 3)
- ICAM1 (intercellular adhesion molecule 1)
- NSA2 (NSA2 ribosome biogenesis factor)
- TFPI (tissue factor pathway inhibitor)
- CD55 (CD55 molecule (Cromer blood group))
- OASL (2'-5'-oligoadenylate synthetase like)
- NPC1 (NPC intracellular cholesterol transporter 1)
- SLC16A6 (solute carrier family 16 member 6)
- VEGFC (vascular endothelial growth factor C)
- TXNIP (thioredoxin interacting protein)
- TMEM135 (transmembrane protein 135)
- MAP2K5 (mitogen-activated protein kinase kinase 5)
- CAMLG (calcium modulating ligand)
- HPGD (15-hydroxyprostaglandin dehydrogenase)
- MRPS27 (mitochondrial ribosomal protein S27)
- EIF3F (eukaryotic translation initiation factor 3 subunit F)
- SNHG32 (small nucleolar RNA host gene 32)
- NEAT1 (nuclear paraspeckle assembly transcript 1)
- MET (MET proto-oncogene, receptor tyrosine kinase)
- KLF5 (KLF transcription factor 5)
- LGALS3 (galectin 3)
- DALRD3 (DALR anticodon binding domain containing 3)
- KRT18 (keratin 18)
- GATAD1 (GATA zinc finger domain containing 1)
- SULT1A1 (sulfotransferase family 1A member 1)
- GAB2 (GRB2 associated binding protein 2)
- MAFF (MAF bZIP transcription factor F)
- RPL22 (ribosomal protein L22)
- TM4SF1 (transmembrane 4 L six family member 1)
- SIRT3 (sirtuin 3)
- SWAP70 (switching B cell complex subunit SWAP70)
- CCNB1IP1 (cyclin B1 interacting protein 1)
- PLCB4 (phospholipase C beta 4)
- PERP (p53 apoptosis effector related to PMP22)
- HMGA1 (high mobility group AT-hook 1)
- MYOF (myoferlin)
- MXI1 (MAX interactor 1, dimerization protein)
- IPO7 (importin 7)
- RBKS (ribokinase)
- RSL1D1 (ribosomal L1 domain containing 1)
- PPL (periplakin)
- SPRY2 (sprouty RTK signaling antagonist 2)
- IMPDH2 (inosine monophosphate dehydrogenase 2)
- LGALS3BP (galectin 3 binding protein)
- SERPINE2 (serpin family E member 2)
- RPL36 (ribosomal protein L36)
- CCL8 (C-C motif chemokine ligand 8)
- EIF4B (eukaryotic translation initiation factor 4B)
- ADIRF (adipogenesis regulatory factor)
- EIF2D (eukaryotic translation initiation factor 2D)

Down-regulated or lower (95):
- ACAT2 (acetyl-CoA acetyltransferase 2)
- ALDOC (aldolase, fructose-bisphosphate C)
- ANP32E (acidic nuclear phosphoprotein 32 family member E)
- AQP3 (aquaporin 3 (Gill blood group))
- ARHGDIB (Rho GDP dissociation inhibitor beta)
- ASF1B (anti-silencing function 1B histone chaperone)
- ASPM (assembly factor for spindle microtubules)
- AURKA (aurora kinase A)
- BUB1 (BUB1 mitotic checkpoint serine/threonine kinase)
- CA2 (carbonic anhydrase 2)
- CCNA2 (cyclin A2)
- CCND3 (cyclin D3)
- CDC25A (cell division cycle 25A)
- CDC6 (cell division cycle 6)
- CDK1 (cyclin dependent kinase 1)
- CDKN3 (cyclin dependent kinase inhibitor 3)
- CEMIP2 (cell migration inducing hyaluronidase 2)
- CKS1B (CDC28 protein kinase regulatory subunit 1B)
- CKS2 (CDC28 protein kinase regulatory subunit 2)
- CNN3 (calponin 3)
- COX17 (cytochrome c oxidase copper chaperone COX17)
- COX7B (cytochrome c oxidase subunit 7B)
- CSTA (cystatin A)
- DDIT4 (DNA damage inducible transcript 4)
- DHCR24 (24-dehydrocholesterol reductase)
- DLGAP5 (DLG associated protein 5)
- DSE (dermatan sulfate epimerase)
- E2F8 (E2F transcription factor 8)
- F3 (coagulation factor III, tissue factor)
- FEN1 (flap structure-specific endonuclease 1)
- GCLM (glutamate-cysteine ligase modifier subunit)
- GGCX (gamma-glutamyl carboxylase)
- GINS1 (GINS complex subunit 1)
- GINS2 (GINS complex subunit 2)
- GLIPR1 (GLI pathogenesis related 1)
- GMNN (geminin DNA replication inhibitor)
- GTSE1 (G2 and S-phase expressed 1)
- H2AZ2 (H2A.Z variant histone 2)
- H4C3 (H4 clustered histone 3)
- HMGCS1 (3-hydroxy-3-methylglutaryl-CoA synthase 1)
- HS3ST1 (heparan sulfate-glucosamine 3-sulfotransferase 1)
- HSPA14 (heat shock protein family A (Hsp70) member 14)
- HSPA1A (heat shock protein family A (Hsp70) member 1A)
- ITGAE (integrin subunit alpha E)
- KIF14 (kinesin family member 14)
- KIF18B (kinesin family member 18B)
- KIF20A (kinesin family member 20A)
- KIF23 (kinesin family member 23)
- LAPTM5 (lysosomal protein transmembrane 5)
- LSM1 (LSM1 homolog, mRNA degradation associated)
- MATN2 (matrilin 2)
- MBD4 (methyl-CpG binding domain 4, DNA glycosylase)
- MCM10 (minichromosome maintenance 10 replication initiation factor)
- MKI67 (marker of proliferation Ki-67)
- MT1E (metallothionein 1E)
- MT1F (metallothionein 1F)
- MT1G (metallothionein 1G)
- MT1H (metallothionein 1H)
- MT1X (metallothionein 1X)
- MTF2 (metal response element binding transcription factor 2)
- MYBL2 (MYB proto-oncogene like 2)
- NCAPG (non-SMC condensin I complex subunit G)
- NR2F2 (nuclear receptor subfamily 2 group F member 2)
- NRGN (neurogranin)
- NUSAP1 (nucleolar and spindle associated protein 1)
- OIP5 (Opa interacting protein 5)
- PBK (PDZ binding kinase)
- PFKFB3 (6-phosphofructo-2-kinase/fructose-2,6-biphosphatase 3)
- PLOD2 (procollagen-lysine,2-oxoglutarate 5-dioxygenase 2)
- POLE2 (DNA polymerase epsilon 2, accessory subunit)
- PTGDS (prostaglandin D2 synthase)
- RAD54B (RAD54 homolog B)
- RBX1 (ring-box 1)
- RGS2 (regulator of G protein signaling 2)
- RRM2 (ribonucleotide reductase regulatory subunit M2)
- S100A8 (S100 calcium binding protein A8)
- SDC2 (syndecan 2)
- SDHB (succinate dehydrogenase complex iron sulfur subunit B)
- SELENOT (selenoprotein T)
- SESN1 (sestrin 1)
- SFN (stratifin)
- SHCBP1 (SHC binding and spindle associated 1)
- SNRNP25 (small nuclear ribonucleoprotein U11/U12 subunit 25)
- SNRPG (small nuclear ribonucleoprotein polypeptide G)
- SPAG5 (sperm associated antigen 5)
- SPC25 (SPC25 component of NDC80 kinetochore complex)
- SRSF7 (serine and arginine rich splicing factor 7)
- SUB1 (SUB1 regulator of transcription)
- TACC1 (transforming acidic coiled-coil containing protein 1)
- TUBB2A (tubulin beta 2A class IIa)
- TUBG1 (tubulin gamma 1)
- UQCR10 (ubiquinol-cytochrome c reductase, complex III subunit X)
- VCP (valosin containing protein)
- ZW10 (zw10 kinetochore protein)
- ZWINT (ZW10 interacting kinetochore protein)

Gene set: LJP006 A375 24H-AZD-8055-10
